Organism: Homo sapiens
Source: Enrichr library Diabetes Perturbations GEO 2022
Set type: genes differentially expressed in disease samples or models against controls
Resource: https://appyters.maayanlab.cloud/#/Gene_Expression_T2D_Signatures

Up-regulated or higher (155):
AADAC ABCB11 ACSM1 ADAMTS19 ADCYAP1 ALDH1A2 ALOX15 AMHR2 AMPD1 ANXA8 ANXA8L1 ASTN1 BAMBI BBOX1 BMP3 BNC1 BRINP2 C1QL1 C3 C4B_2 C7 CA3 CA9 CCL11 CCL19
CCL21 CDCP2 CDH19 CFB CGN CHAC1 CHI3L2 CHRDL2 CHRM2 CHRNA4 CKMT1A CKMT1B CLDN1 CNTNAP4 COL4A3 COL4A4 COL6A6 CPA4 CPNE5 CPXM1 CRB2 CXCL6 CYP2J2 CYSLTR2 DRC11
DSC3 EFNB3 EMILIN3 EPGN EPHA5 EPHA6 FAIM2 FBXO2 FERMT1 FGFR4 FRAS1 GAL3ST2 GALNT9 GATA4 GATA5 GDF6 GPC5 GPR158 GRID2 HAS1 HHIPL2 HKDC1 HLA-DRB5 HP HSD17B6
IFNE IGLL5 IRX3 ITLN1 ITLN2 JCHAIN KANK4 KCNH5 KCTD8 KLK5 KNDC1 KRT18 KRT19 KRT7 LBP LBX1 LHX9 LIPM LRIT1 LRP2 LRRC15 LRRN4 LRRTM1 MAPK15 MEI4
MGARP MLIP MSLN MUC16 MYH13 MYH4 MYH8 MYRF NHERF4 NXPH2 PCDHAC1 PKHD1L1 PLA2G2A PPP4R4 PRAME PRG4 PRR15 PRR15L PTGDS PTN RARRES1 RBFOX1 RIPK4 RPRM RPS4Y1
RSPO1 RSPO4 SCG5 SCN7A SERPINA3 SERTM1 SLC28A3 SLC39A8 SLPI SMPDL3B SMTNL2 SNAP25 SOX9 STMN2 SYT4 TBX20 TCEAL6 TCF21 TF TFF3 TGM1 TMEM151A TRIM55 UPK1B UPK3B
VAT1L WNT10A WT1 WWC1 ZNF804B

Set: GSE125856 Epicard-Mediastinal Hs Adipose
Study: GSE125856
